# Reductomirs Nrf2-Dependent Micrornas Post-Transcriptional GSE120087 2

Organism: Mus musculus
Source: Enrichr library RNAseq Automatic GEO Signatures Mouse
Set type: genes differentially expressed between conditions of a GEO RNA-seq study

Up-regulated or higher (250):
2610042L04Rik, 5830417I10Rik, Abhd4, Acaa1b, Acox2, Adam23, Adamts19, Adm, Ahcyl, Akip1, Ankrd45, Ar, Arl6ip5, Atp1b4, Atp5pb-ps, Atp6v0e2, Atp8a2, Bag2, Bambi, BC029722, Bcl2, Bend6, Bhlhe41, Bin1, Blvrb,
Brinp3, Cacna2d3, Camk2d, Capza1-ps1, Ccdc88a, Ccn4, Cd34, Cdkl2, Cela1, Cfap144, Cfap300, Cfl2, Chn1, Cited1, Clcnkb, Cntrl, Ctsd, Cyb5a, Cyb5r3, Cyp1a1, D630003M21Rik, Dchs2, Degs1, Dhx32, Dmpk,
Dnttip2, Dph5, Dynlt1b, Eaf2, Eef1a1, Elmod1, Epdr1, Esd, Esr1, Etfrf1, Extl2, Fbn2, Fgfrl1, Gabrg2, Gbe1, Gclm, Ggt5, Gm10409, Gm12250, GM13225, Gm13690, Gm14251, Gm14322, Gm16434, Gm26991,
Gm2897, Gm3020, Gm3029, Gm3099, Gm3164, Gm3468, Gm3508, Gm3512, Gm3629, Gm3636, Gm3642, Gm43302, Gm4631, Gm5526, Gm5900, Gm6337, Gm6676, Gm6728, Gm6916, Gm7993, Gm8206, Gm9385, Gon4l, Gpr83, Gpx4,
Grip1, Grk5, Gsta1, Gsta2, Gsta3, Gsta5, Gstm1, Gstm2, Gstm4, Hacd4, Hectd2, Heph, Hmgn3, Hsf3, Htatip2, Dap, Idh1, Igdcc4, Igfbp5, Igtp, Il18bp, Inpp5b, Itfg1, Itgb1bp1, Itih5,
Kcnab1, Kcnj14, Kif16b, Kif1a, Kif5a, Lad1, Lgals8, Lgi4, Lhfpl2, Lix1, Lrp13, Lrrc39, Lrrcc1, Lrrn4cl, Maoa, Map1a, Map1b, Map3k7, Map7d2, Mapk9, Mapre3, Mboat2, Megf9, Melk, Mfsd6,
Mindy4b-ps, Mllt11, Mpc1-ps, Pfn2, Mt3, Napepld, Ndrg4, Ndufaf5, Nlrc3, Nppa, Nptx2, Nqo1, Nyx, Olfm1, Olfml3, P4htm, Paics, Pak6, Pam, Panx1, Parvb, Pgd, Pgm5, Phka1, Phkb,
Phldb2, Pi16, Pir, Pla2g7, Plaat1, Polr3g, Ppif, Prdx6, Prkab2, Procr, Psma5, Pum3, Pxylp1, Rad50, Ralgps1, Rbm11, Rbpj-ps3, Rhpn2, Rps3a2, Rps3a3, Rpsa-ps10, Rrad, Rtn4, Samt1, Samt1b,
Scd2, Scn1b, Selenbp2, Sema3c, Serpina3c, Sgcb, Skint7, Slc24a2, Slc43a2, Smpx, Sorl1, Spata13, Spr, Srpx2, Srxn1, Sstr5, Star, Strit1, Strn, Sv2b, Synm, Sytl4, Taldo1, Tbcd, Tbx15,
Tchh, Tchhl1, Tekt5, Tmem43, Tnfrsf9, Tnip1, Trdc, Trim37, Tspan17, Tspan5, Ttll7, Tuba1b, Tuba1c, Txnrd1, Ube2f, Ubxn1, Usp20, Uxs1, Vwa7, Wdpcp, Wdr44, Ypel5, Zfp385b, Zfp605, Zfp985

Down-regulated or lower (249):
Sbk2, Ccdc85a, Colec11, Eif1b, Tmem150c, Coq2, Kcnc3, Rpl27-ps3, Zfp422, Ank, Mettl14, Cmpk2, Mmp15, Kcnj12, Ltbp1, Timp4, Erc1, Ranbp9, Agfg1, Lifr, Lrtm1, Ahcy, Adarb1, Acaa1a, Isyna1,
Ppm1l, Art3, Mylk, Zfp982, Mapk4, Il6ra, Rpl13, Mfn1, Gstk1, Ifi205, Dennd3, R3hdm1, Pygo1, Tex2, Mccc2, Kdm4a, Ifi211, Aqp4, Slc38a3, Ap4b1, Bnip3, Epha2, Pfkfb1, Lbr, Slc22a15,
Sf1, Htra1, Lzts2, Ces1d, Ryr2, H2bc21, Rassf4, Bcam, Tor1aip1, Fbxo44, Zfp292, Rpl17-ps5, Acaa2, Glt28d2, Uqcc1, Tcp11l2, Pvr, Pdk2, Bsg, Adra1a, Capza1, Copa, Shroom4, Pecam1, Dglucy,
Rtn2, Jcad, C3, Sh3glb1, Eya2, Ppp2cb, Ogdhl, Cracd, Epha4, Sec24d, Gm20605, Ndufb4, Rps7, Atp8a1, Chd6, Myo5b, Gm12439, Fbxo6, Ech1, Kdg4, Ablim1, Prickle3, Adgrf5, Gbp7, Gstm7,
Adipor2, AW549877, Wnk2, Whrn, Acacb, Sned1, Tmem50b, Eif4ebp2, Got1, Akt2, Lin7a, Rsad2, Tfdp2, Arl6ip1, Glrx3, Helz2, Asb11, Fkbp4, Gpt2, Dip2c, Ank2, Klf9, Pdcd5, Gata6, Ifi203,
Wfs1, Rnf114, Plod1, Amotl2, Runx1t1, Corin, Dlg1, Ddx17, Ramp2, Nt5dc2, Cox7a1, Clec1a, Bckdhb, Palmd, Cpeb4, Pnpla2, Gbp6, Eif3k, Cobll1, Plekhg1, Jun, Tpt1-ps3, Exosc10, Rilpl1, Cish,
Pde2a, Gm4076, Vldlr, Glul, Rbfox1, Rps16-ps2, Plac9, Atp2a2, Clec9a, Atp1a2, Wbp1l, Gm7694, Epb41l4b, Serinc3, Ubald1, Gfra4, Slc25a20, Gnpat, Pik3r1, Erdr1x, Hdac4, Flvcr2, Hdlbp, Gid4, Ndufv3,
Aldob, Lama5, Plekhm3, Ep300, Egfr, Mospd1, Rps25, Mprip, Furin, Gvin1, Fermt2, Sult1a1, Afap1l1, Lrrc8c, Unc45b, Rps3a1, Ndufa12, Abca1, C5ar1, Hr, Cdkn1a, Capn2, Asb14, Zfp180, Tmem72,
Fnbp1l, Ncoa3, Nherf2, Fam174b, Poln, Aplp2, Zfp951, Sesn1, Gm14173, Wdr82, Cacna2d1, Alpk2, Plin3, Camk2n1, Diaph2, Selenbp1, Mid1, Sh2d3c, Tnfaip8, Sec63, Hpcal1, Parp14, Sorcs2, Gria2, Taf4,
Hspa8, Ubc, Lpin1, Atl2, Limch1, Mtr, Ppfia1, Gtf2b, Phf3, Ints4, Dct, Clasp1, Zfp358, Egln1, Miga1, Fndc5, Ppm1d, Gm14226, Ubp1, Acss1, Mark4, Eeig2, Ldhd, Pla2g5

Study: GSE120087
